Organism: Homo sapiens
Source: Harmonizome dataset Tahoe Therapeutics Tahoe 100M Perturbation Atlas
Set type: drug perturbation
Association: gene-drug perturbation associations by differential expression of gene following drug perturbation
Measurement: gene expression by RNA-seq

Increased expression (100):
MEF2A, RICTOR, CLU, OGA, NAMPT, ITCH, SLC5A3, RBM39, PGK1, ITGA6, ENO1, TRIO, GOLGA4, KIAA1217, B2M, GPRC5A, TMSB4X, KMT2E, STC1, KDM6A, ARFGEF2, ZNF292, ESYT2, PDK3, RNF145,
KDM3A, SQLE, DSTN, ERO1A, MARCHF6, CAMK2D, MYOF, SLK, FHIP1A, DSCAM, NCOA3, MBNL1, MINDY2, DHRS3, SCD, EZR, CUL4B, SPAG9, ARL6IP1, B4GALT5, PTK2, LDHA, SUCO, KDM7A, TOP1,
ARRDC3, NFAT5, NDRG1, ANLN, LIFR, RB1CC1, QKI, RBPJ, SERINC3, POLR2A, KTN1, FNIP1, UBE2V1, NR3C1, RLF, HERC3, NPEPPS, RTN4, ANKRD10, MATR3, USP3, YBX3, LGR4, RAB6A, UBA6,
MKLN1, TOP2A, UBE2H, TAX1BP1, RNF19B, GAPDH, KRT17, MRPS6, TNFRSF10D, SBF2, CEMIP, ANKH, ANKRD33B, RIOK3, KMT2C, SMAD3, ARID4B, ARHGAP29, MYO10, PHF21A, MXI1, SLMAP, OSBPL6, FAM3C, ZMYM2

Decreased expression (100):
- IL1RAPL1 (interleukin 1 receptor accessory protein like 1)
- CD55 (CD55 molecule (Cromer blood group))
- TIMP3 (TIMP metallopeptidase inhibitor 3)
- HERC4 (HECT and RLD domain containing E3 ubiquitin protein ligase 4)
- DPYD (dihydropyrimidine dehydrogenase)
- INTS6 (integrator complex subunit 6)
- PALM2AKAP2 (PALM2 and AKAP2 fusion)
- DDX60L (DExD/H-box 60 like)
- SLC35F3 (solute carrier family 35 member F3)
- ANO1 (anoctamin 1)
- HIVEP3 (HIVEP zinc finger 3)
- RASAL2 (RAS protein activator like 2)
- ALCAM (activated leukocyte cell adhesion molecule)
- RIGI (RNA sensor RIG-I)
- HMGA2 (high mobility group AT-hook 2)
- SULF1 (sulfatase 1)
- PDLIM5 (PDZ and LIM domain 5)
- ADAMTS6 (ADAM metallopeptidase with thrombospondin type 1 motif 6)
- PALLD (palladin, cytoskeletal associated protein)
- SULF2 (sulfatase 2)
- PDE4D (phosphodiesterase 4D)
- RAD51B (RAD51 paralog B)
- CSMD2 (CUB and Sushi multiple domains 2)
- ZSWIM6 (zinc finger SWIM-type containing 6)
- HSPG2 (heparan sulfate proteoglycan 2)
- THSD4 (thrombospondin type 1 domain containing 4)
- GBE1 (1,4-alpha-glucan branching enzyme 1)
- LAMC2 (laminin subunit gamma 2)
- DGKH (diacylglycerol kinase eta)
- MECOM (MDS1 and EVI1 complex locus)
- KCNMA1 (potassium calcium-activated channel subfamily M alpha 1)
- LAMA5 (laminin subunit alpha 5)
- IFI44L (interferon induced protein 44 like)
- EIF4G3 (eukaryotic translation initiation factor 4 gamma 3)
- EXT1 (exostosin glycosyltransferase 1)
- HDAC9 (histone deacetylase 9)
- MTSS1 (MTSS I-BAR domain containing 1)
- IMMP2L (inner mitochondrial membrane peptidase subunit 2)
- MAML2 (mastermind like transcriptional coactivator 2)
- ACTN4 (actinin alpha 4)
- EXOC4 (exocyst complex component 4)
- VCL (vinculin)
- DDX60 (DExD/H-box helicase 60)
- CDK6 (cyclin dependent kinase 6)
- PRSS23 (serine protease 23)
- PLCE1 (phospholipase C epsilon 1)
- F3 (coagulation factor III, tissue factor)
- STAT1 (signal transducer and activator of transcription 1)
- SMYD3 (SET and MYND domain containing 3)
- MPRIP (myosin phosphatase Rho interacting protein)
- SLCO1B3-SLCO1B7 (SLCO1B3-SLCO1B7 readthrough)
- TNS3 (tensin 3)
- CORO2A (coronin 2A)
- SAMD9 (sterile alpha motif domain containing 9)
- HSP90AA1 (heat shock protein 90 alpha family class A member 1)
- TSC22D1 (TSC22 domain family member 1)
- EGFR (epidermal growth factor receptor)
- BCAR3 (BCAR3 adaptor protein, NSP family member)
- CMIP (c-Maf inducing protein)
- PARP14 (poly(ADP-ribose) polymerase family member 14)
- IFI44 (interferon induced protein 44)
- ZC3HAV1 (zinc finger CCCH-type containing, antiviral 1)
- PODXL (podocalyxin like)
- ST3GAL6 (ST3 beta-galactoside alpha-2,3-sialyltransferase 6)
- KIAA1549L (KIAA1549 like)
- RHOJ (ras homolog family member J)
- CUX1 (cut like homeobox 1)
- MTAP (methylthioadenosine phosphorylase)
- NCKAP5 (NCK associated protein 5)
- ADAMTS16 (ADAM metallopeptidase with thrombospondin type 1 motif 16)
- CDC42BPA (CDC42 binding protein kinase alpha)
- MICAL2 (microtubule associated monooxygenase, calponin and LIM domain containing 2)
- SEMA5A (semaphorin 5A)
- ABI3BP (ABI family member 3 binding protein)
- CDH11 (cadherin 11)
- OGDH (oxoglutarate dehydrogenase)
- GNB1 (G protein subunit beta 1)
- RABGAP1L (RAB GTPase activating protein 1 like)
- ATM (ATM serine/threonine kinase)
- HELZ2 (helicase with zinc finger 2)
- PLXNA2 (plexin A2)
- TENM4 (teneurin transmembrane protein 4)
- RCOR1 (REST corepressor 1)
- AGAP1 (ArfGAP with GTPase domain, ankyrin repeat and PH domain 1)
- IQCJ-SCHIP1 (IQCJ-SCHIP1 readthrough)
- RRBP1 (ribosome binding protein 1)
- VTI1A (vesicle transport through interaction with t-SNAREs 1A)
- RNF213 (ring finger protein 213)
- MBOAT2 (membrane bound glycerophospholipid O-acyltransferase 2)
- DLGAP4 (DLG associated protein 4)
- EGR1 (early growth response 1)
- KLF12 (KLF transcription factor 12)
- INPP4B (inositol polyphosphate-4-phosphatase type II B)
- COL5A1 (collagen type V alpha 1 chain)
- RNF217 (ring finger protein 217)
- SETX (senataxin)
- SIK3 (SIK family kinase 3)
- UBAP2 (ubiquitin associated protein 2)
- MT2A (metallothionein 2A)
- MXRA5 (matrix remodeling associated 5)

Set: crizotinib_Hs 766T
crizotinib perturbation in Hs 766T cell line (Tahoe Therapeutics)
